# Transcriptome Ski Knock-Out Hl60 GSE107555 1

Organism: Homo sapiens
Source: Enrichr library RNAseq Automatic GEO Signatures Human
Set type: genes differentially expressed between conditions of a GEO RNA-seq study

Up-regulated or higher (250):
BEST1, S100P, MSH5-SAPCD1, FBP1, MYO1G, ANGPTL6, PIMREG, SP140, TREML3P, SLFN12L, MYCL, TRIM47, ULK4P1, RASSF4, SEL1L3, FUCA1, DGKA, UPP1, CCDC88B, UBA7, ARHGAP18, PEX7, KLHDC7B, MICB, OARD1,
TAL1, FHAD1, ATP12A, MFSD6, TOX2, ADGRG6, SPNS3, IL31RA, NCF4, SLIT2, TTC38, PRSS16, GLIPR2, SUCNR1, TNFSF10, CSF2RB, CLGN, MERTK, CCNC, PPM1M, CXCR2, SAMSN1, GABARAPL1, EHBP1L1, WARS1,
CDRT4, GBP3, COL9A2, GRIK5, TMEM170B, PIK3R6, NT5DC1, KIF13A, ITPRIP, VEGFA, TMEM154, SIGLEC12, SERPINB8, HEBP2, METTL23, NFAM1, CTH, DCPH1, CD68, RAB32, RP11-705C15.2, CXCL11, DYSF, IL15RA, CACNA2D4,
LITAF, DHRS9, VGLL4, PLTP, ABRACL, KRT86, COCH, ZNF304, TES, EMID1, RP4-742C19.12, UNC5B, GCH1, NLRP12, CHRFAM7A, SLC25A40, FGR, TVP23C, CSF3R, ARHGAP9, SLC44A2, SLC18B1, SIGLEC8, SPINT1, EPB41L4B,
VSIR, TBXAS1, APOBEC3D, IFI16, GALM, ANKRD22, OR7E38P, GPR132, APOBEC3F, NFATC1, CD300C, AIG1, APOC4-APOC2, APOC2, NFIL3, SKIL, CRYBG2, SLC2A3, HBEGF, TIFA, RASGRP3, ZFP30, RIMS3, CORO2A, MAFF,
ADGRG3, ADGRE1, NDST2, SNX14, RAB11FIP4, ITGAX, ANO9, PARVG, RTKN2, STX11, TRIM16, GADD45A, MICAL1, IL2RB, KCNE3, MAP1LC3B, APOBEC3H, GMPR, EEF1E1, FAS, KIAA0040, ZBTB46, RPS6KA2, CCPG1, ANPEP,
KRT81, PCDH12, INHBE, ARAP3, METTL9, HVCN1, NCR3, ERN1, ALOX5AP, RNF185, PIK3R5, RAC2, NMRK1, GDAP1L1, SIGLEC17P, ZSCAN16, HOXD10, ACVR2A, TPMT, TAF7, IL2RG, C5AR1, GJB2, ZCCHC24, LILRA2,
TNFRSF1B, CATSPER1, ME1, CRACR2B, ASGR1, SPTB, PRNP, PECR, IL18RAP, RP11-382A20.3, GGT5, AP1S2, SERPINB1, ANXA7, SLC12A5, BCL2L13, HOXD11, NEDD9, TM6SF1, SELL, ZNF76, MSH5, RNF215, OCSTAMP, PLEKHG3,
NFKBIZ, TATDN3, HLA-B, ZNF83, GALE, ZNF614, SERPINH1, RHEX, FERMT2, RMND1, PECAM1, TRAF3IP2, ALPK1, CDC42EP3, GAB2, CLDN1, CCND1, APOBEC3G, SEPTIN1, GPR35, ANXA3, PABPC1L, GLYCTK, C1RL, PRPH,
S1PR1, GTPBP2, FYN, IL18R1, RGS16, GPAT3, PLCH1, ULBP1, SIGLEC7, STX7, DMGDH, FKBP9, CD37, CCL20, BHLHE40, MCTP2, SIGLEC14, SSH3, CCL5, CTSD, WIPI1, RAB37, DHX58, FPR2, HCK

Down-regulated or lower (250):
ABCD1 ABHD8 ABTB3 ACAP3 ACIN1 ACSS1 ACTN4 ADGRB1 ADM5 AKT1S1 ANAPC2 ANKLE1 ANKRD13B ANKRD20A5P ANTXR1 AP1M1 AP2A1 AP3B2 ARHGAP44 ARHGEF18 ARMC6 ATAD3B AVPR2 AZU1 BCKDHA
BCL11A BDNF BMAL1 BRD3 BRME1 C19orf44 CACHD1 CACTIN CARMIL3 CC2D2A CCDC181 CCR2 CDH24 CDX2 CEBPA CEBPE CFD CIZ1 CLEC5A CNTNAP3B COLGALT1 CREB5 CRTC1 CSNK1G2 CST3
CSTF2T CTB-133G6.1 CTD-2207O23.3 CTXN1 CYB5A DDX39A DHCR24 DIXDC1 DNM1 DNM3 DOT1L DSG2 ECSIT EHMT1 ELP1 EME2 ENDOG ENTR1 EPN1 ERF FADS2 FAM78B FAM81A FARSA FGFR1
FPGS FUZ GAL GALNT14 GATD1 GNB1L GNG13 GRAMD1B GRWD1 GTPBP3 GUCY1A2 GYS1 HES6 HNMT HOXC4 HPDL HS3ST3B1 HSPBP1 ID2 IGFBP2 IGLL1 IL12RB2 IL6R IPO4 IQCE
IRF2BP1 IRS1 IRX3 IRX5 JUNB KCNG2 KCNQ4 KLF1 KLF16 KLHL13 KPTN LA16C-60H5.7 LDLRAD4 LENG9 LLNLR-285B5.1 LMNB2 LPO LRIG1 LSM7 LSS LYST MAP1A MAP1S MARK1 MBD3
MED25 MITF MLLT1 MROH6 MRPL4 MRPS2 NCALD NCLN NCS1 NECTIN1 NELFB NFIC NIPA1 NOP9 NPDC1 NRARP P2RX2 P2RY11 P2RY2 PCDHGC3 PDE4A PGBD5 PIR PKIG PLEKHJ1
PLPPR3 PMPCA PNP POLR2E POLRMT POU4F1 PPAN-P2RY11 PRMT5 PRR12 PRTN3 PSMD5 PTCH1 PTPA QTRT1 RABL6 RDH13 RESF1 RHOBTB1 RP11-262H14.5 RP11-577H5.5 RP11-80H5.5 RTL6 RUNX1 RUVBL2 S1PR4
SAPCD2 SARS2 SCG2 SCLY SHTN1 SIGLEC22P SIRPB2 SLC12A9 SLC1A3 SLC1A5 SLC27A4 SLC28A3 SLC4A11 SMO SNAPC4 SOWAHD SOX12 SPNS2 SRGAP3 SSBP4 STK11 STMN3 STOM STXBP5L SYP
TAF7L TCF3 TCF4 TENT5A TENT5C TERT THEM6 THOP1 THSD7A TIGD2 TIMM44 TIMM50 TMEM259 TMEM63C TOMM40 TONSL TPRN TRAC TRIB1 TRIM28 TRIM32 TRUB2 TSPOAP1 TTYH1 TXNDC16
TYK2 UBAC1 UHRF1 UNC5C UPF1 USP20 VAV1 WDR5 WDR62 WIZ WWC1 ZDHHC11 ZDHHC11B ZFP36L2 ZNF266 ZNF30 ZNF462 ZNF549 ZNF551 ZNF561 ZNF574 ZNF586 ZNF618 ZNF667 ZNF704

Study: GSE107555
